BRD-A31575449_-666_MCF7_6.0_h_10.0_um
Homo sapiens, Harmonizome dataset LINCS L1000 CMAP Signatures of Differentially Expressed Genes for Small Molecules

Set type: small molecule perturbation
Association: gene-small molecule associations by differential expression of gene following small molecule perturbation
Measurement: gene expression by L1000 assay

Increased expression (15):
LDLR, HMGCS1, RPS4Y1, KRT23, INSIG1, SCD, HMGCR, KRT19, MSMO1, 1060P11.3, TFAP2A, IDI1, CPB1, NCALD, AZGP1

Decreased expression (6):
- ID4 (inhibitor of DNA binding 4)
- TIMP3 (TIMP metallopeptidase inhibitor 3)
- XIST (X inactive specific transcript)
- SLC27A2 (solute carrier family 27 member 2)
- LPL (lipoprotein lipase)
- LAMP5 (lysosome associated membrane protein 5)
